Organism: Homo sapiens
Source: ChEA3 benchmark signatures
Content: genes that go up after a single transcription factor is knocked out, knocked down or overexpressed (GEO study)

Genes (221):
ABAT, ABLIM3, ACSL1, ADIRF, ADK, AGA, AGR2, AHNAK2, AHR, APCDD1L, APOBEC3B, ARMCX1, ASMTL, ASS1, ATL1, BATF3, BEAN1, BMP2, BMP4, BNIP3, BST2, CAMK2B, CAMK2N1, CBX6, CBX7,
CCK, CCN3, CCNA1, CD70, CDH13, CDKN3, CHRM3, CIART, CKB, CKLF, CNFN, COL6A3, CPE, CREB5, CRIP2, CRNDE, CTSV, CYP1B1, CYP4X1, DDX60, DNER, DPM3, DPP4, DPY19L2P2, DSG3,
EEF1A2, EFHD1, EGR3, EHHADH, EID2B, ELOVL4, EMP2, EMP3, ETFB, EYA2, F2R, F8, F8A1, FAM171A1, FANK1, FAR2, FBP1, FCRLB, FGF7P3, FGFBP3, FIBCD1, FOXA2, FOXQ1, FUOM, FXYD3,
FXYD6, GABRE, GAREM1, GDPD3, GJB2, GRB10, GSEC, GSTO2, H19, H2BC21, HMX2, HOXA13, HOXC10, HPDL, HRCT1, ID1, IFI44, IFT27, IGFBP2, IMPA2, INAFM1, IRX3, IRX5, ITGA4, KIFAP3,
KLK5, KLK7, KRT17, KRT5, LDOC1, LGALS7B, LINC00052, LNCAROD, LPAR3, LXN, LY6D, MAGED1, MALL, MB, MIR205HG, MIR31HG, MNX1-AS1, MT-CO3, NRGN, NTN4, NTSR1, NUDT6, NXN, OLFML2A, OLFML3,
OXTR, PAG1, PAIP2B, PAQR5, PCDHA1, PIMREG, PKP1, PLAC8, PLCXD3, PLPP4, PLPP6, POLR3GL, PROM2, PRSS2, PRSS3, PRSS3P2, PSCA, PSRC1, PTHLH, RAB7B, RAC2, RAMP1, REEP6, RIBC2, RIPOR2,
RMI2, RTEL1, RTL6, RTN4RL1, S100A14, S100A2, S100A4, SDCBP2, SFMBT2, SH3PXD2A-AS1, SHE, SHISA2, SIMC1, SIPA1L2, SLC16A14, SLC16A2, SLC1A6, SLC25A18, SLC29A3, SLC2A10, SLC31A2, SLITRK6, SMKR1, SNHG19, SPA17,
SPOCK1, SPON2, SPRR1B, SRPX, SULF2, SULT1E1, SUSD2, SYBU, SYCE1L, SYK, SYT13, SYT17, SYT8, SYTL1, SYTL5, TCEA3, TGFBI, TIAM1, TIMP1, TMA16, TMEM187, TMEM255A, TMEM255B, TMEM45B, TMT1B,
TMX4, TNNI2, TNNT1, TP53TG1, TRABD2A, TRAPPC6A, TRIB2, TST, UGT1A10, UGT1A8, UGT8, VILL, VSTM2L, WASF3, WASIR1, WDR54, XDH, ZBED5-AS1, ZNF280C, ZNF488, ZNF630

Experiment: EGR3 KD HUMAN GSE52108 CREEDSID GENE 2231 UP
